# BB-20-UU03_0.1uM

Organism: Homo sapiens
Source: Harmonizome dataset NIBR DRUG-seq U2OS MoA Box Gene Expression Profiles
Set type: drug perturbation
Association: gene-drug perturbation associations by differential expression of gene following drug perturbation
Measurement: gene expression by RNA-seq

Dose=0.1uM, Myxothiazol, cytochrome c reductase;Electron Transport Chain Inhibitors targeting UQCRC1 (Novartis, 10972974)

Increased expression (640):
MDK, PHLDA2, DCXR, HCFC1R1, CCDC85B, RNASEH2C, LARP6, RPS19, PPDPF, NNMT, FTL, TP53I3, CDPF1, S100A6, RPL28, TMSB10, OAZ1, SELENOM, LAGE3, FDXR, LY6E, SERF2, KRTAP2-3, GPNMB, MYL9,
CLTB, C19orf33, GPX4, PHPT1, OST4, CNFN, SH3BGRL3, SAC3D1, RPS2, RRAS, PRDX2, IFI27L2, MCRIP1, SERP1, SYNGR1, IFI30, ISG15, SDC4, GALK1, C8orf82, NENF, BCL7C, MZT2A, SERPINE1, SELENOW,
HLA-A, DGAT1, SPANXB1, TSTD1, IER3, TK1, PRDX1, SLC25A39, JUND, MZT2B, BDH1, RPLP1, PQBP1, ELOB, RRP9, TIMP1, QPRT, S100A2, TAF10, CLU, MEA1, NME3, NAXE, RUNX2, TNFRSF12A,
YDJC, BOLA2B, MAGED2, BAX, NME4, RPL35, CST3, EGFL7, TMEM141, RABAC1, DENND10, MFGE8, APLP1, SMIM29, SCAND1, GPS2, FAM89B, BLOC1S1, ATOX1, GAST, NDUFAF3, NINJ1, C19orf12, BLVRB, C19orf81,
ROMO1, C5orf46, PHLDA3, PTRH1, METRN, PPIB, HLA-B, GUK1, BRINP2, GDF15, LCE1E, CIB1, NDUFA3, LRRC8A, LOC112694756, REXO2, VSTM1, PRXL2B, FKBP2, MFAP2, YIF1B, NME1-NME2, APRT, RPL15, CSRP1,
GSDMD, HSPB1, MYL6, SPHK1, SLC6A8, UCP2, SCRN2, PDLIM7, RBM38, CREB5, FOLR2, MIMS2, TUBB2A, FUOM, TMEM160, KRT81, RPUSD3, MAFK, KRT17, GPX1, RPP21, MIEN1, CDIP1, CD81, PGP,
SERPING1, ECH1, MICA, PLK3, ARID5A, TUBA4A, LRP10, COX8A, C1QL1, CYB5R3, GRINA, PGF, GMPPB, NPPC, MAFF, PTMS, EFEMP2, FAM120C, RPL29, TMEM255A, NDUFA13, RPS15, AGPAT2, DRAP1, GSN,
GSTP1, PARD6G, SNRPD2, SLC33A2, GAPDH, RPLP2, PAXX, MMP24, B3GAT3, BBC3, SLC25A1, SLC29A4, BCL2L1, S100A4, IL32, RTL8C, HES6, RPS5, C1orf122, ORAI1, C11orf24, TMEM120A, HPCAL1, ACSS2, FHL2,
APOBEC3C, PRAF2, SUGCT, GNB2, NEDD4L, RPS27, MAP4K2, TNFRSF10B, CAMK2N1, CCL26, LMF2, C1QTNF2, IGFBP6, SYTL3, KRT15, TRAP1, ZDHHC12, KRT34, CLEC11A, MVD, PIDD1, CCND1, CIAO2B, IRF3, SLC52A2,
HMOX2, POLR2L, MMP23B, CARHSP1, GPX3, TMED1, CD70, LRPAP1, S100A9, CLIC3, DUSP3, ADRM1, STARD10, OLFML3, TNS4, CCN2, SLC25A10, RPL18A, PMEPA1, ARRB2, DHCR7, RPP25L, TAGLN2, EXOC7, HLA-E,
DNLZ, NUDT22, TP53I11, HLA-C, TP53I13, SLC22A17, BIK, THAP7, TLE5, SDC1, TRAF4, YIF1A, RPL36, UBB, NRBP1, AEBP1, NECTIN4, DNPH1, SH3BP4, GRHL3, C11orf86, C11orf68, CRLF1, SKP1, MRPL41,
LTBR, POP7, PROSER2, CAMK1, GSTK1, E2F1, AGTRAP, TCEAL2, PNKD, MT1X, TRAPPC1, BORCS8, SEC14L2, UPP1, HMG20B, AVPI1, POLD4, GADD45GIP1, ALDOC, VAT1, COPRS, CKB, LARGE2, ITM2C, INHBA,
SIGMAR1, POLR2I, IRAK1, CHPF, OLFM1, TRNP1, MDM2, SYCE1L, TCTA, MICOS13, RHOF, TMEM54, AKAP8L, GPAA1, KLC3, PLXNB2, TMEM223, TEX264, KIFC3, CYBC1, SLC12A4, RPL38, GRN, RHOB, VAMP5,
ACD, AURKAIP1, TRIB3, PCSK1N, MYL6B, SF3B5, ETV4, KIF19, WBP1, MLF2, CDK2AP2, LCE1C, DPYSL4, CYFIP2, DPM3, SH3D19, EIF3G, UBTD1, PADI1, ROGDI, PRDX5, NGFR, PIGT, ASL, TSEN54,
RFNG, CCL2, LCE1B, RPS18, DUSP2, DDTL, RAD51C, GAMT, IL11, RCOR3, ZNF428, ATP5ME, FBXL18, SRRT, ATF3, RIPOR1, MKNK2, CATSPER1, ACOD1, PLEC, THRB, NDUFB7, MGST2, ABHD14A, MRPL13,
RNASEH2A, NR4A1, CCS, BCL2L12, TSKU, TMEM158, UBXN6, TYRO3, MPND, AKR7A2, SACK1H, CDR2L, FIS1, GNL1, PINK1, CARD19, SCO2, EXTL3, PRPH2, SLC25A17, TBL3, NAA38, FSCN1, PHGDH, ADAMTSL1,
COX6B1, SPATA20, JOSD2, ERP29, PDLIM4, IFI27L1, CTSD, TMEM179B, IDH2, PTPRA, BUD23, BEX2, NCAPH2, GAREM2, FDFT1, RPS6KA1, FXYD2, COPE, ADA, TMEM132A, TGFBI, PSG4, AMDHD2, KCTD20, SEMA7A,
GGTLC2, ALKBH7, CNN1, RPS10, INPP5D, COX5B, NPLOC4, CHAMP1, RNF39, NUPR1, MYBL2, TUFM, ATP13A2, TINAGL1, HPCAL4, P4HB, UQCRC1, TRIM47, APEH, NXN, COPS6, HELZ2, FAAP20, SSBP4, CHGA,
PSME2, RALY, CCHCR1, DTNB, PHLDB3, ACOT2, CCDC142, OSBPL11, PYCR1, CCDC107, S100A13, SULF2, MIB2, CREB3L4, CCND3, P3H3, EMD, DAAM2, MMAB, DLK2, SLC48A1, FLYWCH1, GALT, ZFP90, TECR,
BCKDK, NPPB, SNRNP70, METTL26, HRCT1, ASPSCR1, SLC52A1, KRT7, EHD1, SLC12A5, NUDT8, RPL39L, PPP1R16A, ACOT1, KISS1, SLC75A1, MAP1S, MED29, SNRNP25, SPAG4, MXD4, REEP2, FXYD6-FXYD2, TRPT1, MRPS18A,
ATP6V0E2, CD320, GABARAP, MAPKBP1, CLTA, ZFYVE19, UST, NT5DC2, TMEM52, RPL14, WDR13, MAP2K3, ACAP1, TP53INP2, MAP3K6, PTK2, LRP3, FBXW5, TMEM190, TMEM107, PLA2G15, ERGIC3, CADM3, EEF1D, EHBP1L1,
CCDC88B, TIMP2, MYL12A, NR1H2, DYNLRB1, LIMD2, BCL3, SLC25A4, SLC30A3, POLR2C, PTPRN, ATP5F1D, GPSM1, CETN2, TSPYL2, HSD17B8, FIBCD1, CTTN, MPDU1, CCM2, NDUFA7, FAM219A, FNDC4, OLAH, DDOST,
SLC25A6, SGSM3, ALOX5, PDE6G, POU2F2, S100A10, NPAS2, PNPLA2, MVB12A, NUDT1, AP2S1, ADAM15, PRR7, TSLIG3C, SLC25A11, ATP6V1F, ETNK2, TMEM205, RAET1G, PAFAH1B3, CLPP, KRT80, PSG8, SLC39A4, TGFB1I1,
NECAB3, MAPKAPK3, NKX6-1, UQCC2, POLDIP3, FBXO2, ZG16B, MOSPD3, WWOX, BAALC, BBS7, PTGES2, EPC1, TMEM256, ZNF385A, ULK3, COMMD5, INO80C, MAFA, ANTKMT, DPP7, IDH3G, UBE2QL1, PRELID2, ENHO,
FAHD2A, IFI6, KLF2, POLD2, SIPA1, VPS28, LRRC75B, SCARB1, ERFE, OTUB1, SFXN5, RAD54L2, NOP56, TSPAN17, SHISA4, NIPAL1, P4HTM, ANXA8L1, LMNA, BAIAP2, WTIP, ARHGEF16, NDRG1, ADRA2C, SLC25A19,
EXOSC4, RPS21, TUBA3D, SPOCD1, SOAT2, KAZALD1, MYEOV, POPDC2, TPSB2, CD82, GRIN2C, TPM2, STX4, VPS51, AK1

Decreased expression (679):
HSP90AB1, SKA2, TSPAN3, ID1, TPM1, XPC, CDKN3, DTYMK, HSPA8, SNRPA, APEX1, RBM3, BIRC5, RPL22L1, RAB32, MCM6, CIRBP, PCLO, SLC25A3, SRSF9, NPM1, SHC1, CPNE1, XRCC6, ANP32B,
CMSS1, HDGF, NONO, HSPA1A, RAN, SRSF2, DYNLL1, CCT6A, TCF25, SERBP1, RUVBL1, SMC4, EIF4G2, ZXDB, RAD23A, MTHFD2, DNPEP, RNF187, SRSF5, CENPF, HMGCL, CDCA8, PIF1, RTCB, PPM1G,
UBE2V2, TUBB, SMIM19, EIF6, KIF5B, EDIL3, KHDRBS1, SET, ILF2, IMPA2, MRPL58, PPP1CC, TIMM8B, AP3D1, C1QBP, MCM3, LRRC37B, CALM2, RPL23, EFR3A, DNAJC5, PSMA1, DNAJA3, MORF4L1, XRN2,
ARL6IP1, EWSR1, STN1, SERPINB6, RXYLT1, SRSF3, CLPTM1L, WASHC5, HDAC1, MICOS10, BUB1B, HNRNPC, NUCKS1, LSM1, PABPC4, MRFAP1, KTN1, DYNLT1, TMSB4X, IDE, SSR3, EIF4A2, HADH, MCM7, TKFC,
SYNCRIP, TRA2B, CDC123, EIF2S3, UBE2E3, UBE2D2, PGM1, GNB1, CCNA2, CINP, SF3B3, AURKA, NADK2, HERPUD1, PLCXD1, ZFR, FAM168B, LSM5, RHOBTB3, COMMD7, RBM4, TOMM7, DKC1, SNX17, DNAJC11,
BOD1, MRPL20, PFDN1, GGA3, BRD9, ACTR2, HNRNPA1, ARGLU1, DUT, CBX3, ARPIN-AP3S2, MAP3K7, MRPL37, CKS1B, CSDE1, TARDBP, ITGAE, PDCD10, RBM14-RBM4, PARVA, EIF3C, EIF5, PPIL1, CDC27, SDF2L1,
NDUFAB1, KPNB1, DNAJC9, RAD21, SRFBP1, TELO2, TMX2, CCNY, SUN2, RNF103-CHMP3, MAP2K5, CCND2, MAGED1, COX7A2L, USP39, RPL26L1, AKIP1, MAGEA1, POLA2, TIMMDC1, COA5, CAP1, GID8, RTF2, YWHAQ,
TMED2, STAU2, SDK1, RPL5, CLTC, ATXN10, ANXA10, PSRC1, SCFD2, PRNP, MAGOHB, DENR, GPATCH4, RNF11, PSMB5, STOML2, MAGEA8, HSPA5, CDCA2, MSH6, UQCRFS1, TMEM33, ADNP, SRSF1, UBLCP1,
PHB2, PAPOLA, RAB7A, FXR1, MELK, SEC11A, EID1, CDC42BPA, HIF1A, STMP1, ITGB3BP, MFAP1, CCNL2, SNRPG, ELAVL1, DHX15, CCNB1, CHMP4B, LEPROTL1, CBY1, N4BP1, ATP5PB, UBE2K, CCNQ, KCMF1,
FBXO9, LSM14A, PTGES3, HINT2, RAVER2, PTMA, PRPF38A, EIF3L, FSTL1, MAP1B, MSRB3, HSD17B4, HNRNPA2B1, HMBS, ASPHD2, PGRMC2, ZC3H11A, PHF19, NAP1L1, ORC3, UBE3B, PRC1, NDUFS1, OLA1, CISD1,
GPC6, IMMP1L, PBX3, SLC30A9, RAP1GDS1, NUDT19, TANGO6, ERBIN, MAB21L4, MTHFD1L, DDX5, GLS2, DCP2, PITPNB, HENMT1, PPA1, SFPQ, RBMS3, MAPKAP1, SYCP2, TMEM200C, ZNF207, CAPN2, NCBP1, RHOA,
MID1IP1, USP1, TOMM20, CCDC25, NRDC, CCT5, TRIP13, NCK2, TIMM9, CHD4, KXD1, EIF2S2, HAUS4, RRM2, GDI2, BTN3A3, PGK1, GSPT1, ACKR3, NCBP2, DR1, MYOM2, TMEM126A, AGGF1, DHX9,
TRIM16, RAB34, XPO1, PSMD7, HNRNPAB, AGTPBP1, SLC12A7, CCNI, CCT2, CCBE1, ST13, GATB, SERPINH1, SDHD, PRR14L, PDIA6, RPS12, RRP36, HNRNPM, KPNA2, RNASE7, LRRC42, HNRNPK, C1orf53, YBX1,
LMNB1, PTRHD1, ZC3H15, IPO9, CLIC4, SND1, QSER1, MAGEA3, EEFSEC, UBA2, EXOSC7, SLC11A2, ATP5F1C, DOCK2, SSRP1, FRMD5, RRAS2, HNRNPH1, UBAP1, PALLD, HEMK1, NUBPL, CAV1, MRPS7, ERH,
EBNA1BP2, DNAJA1, SERTAD4, CAPZA1, IGBP1, PRDX3, MPHOSPH6, YWHAZ, COMMD3, ABCD3, SRP72, SLC38A2, RPS27A, DHRS2, IFT52, THRAP3, ANP32E, PSMD3, SELENOK, ABCF2, KRT75, SRP9, USP9X, SDF2, UGP2,
SFT2D3, VDAC1, MRPS11, PXMP2, TBC1D5, MED10, LBHD1, PCLAF, HERC2, HMGN4, CNN3, MCM5, LDHB, SNAP23, TMED10, ACBD6, CLNS1A, AFG3L2, ZBED4, CNIH1, G3BP1, CUL4B, NSMCE2, MRPL30, VPS39,
C9orf85, CFDP1, PPP6R2, ARL6IP5, PEX2, WDR73, SRP14, TOP2A, INTS2, SMG1, RMDN3, RHNO1, PSMD9, THUMPD3, NSMCE4A, RTKN2, AP3M1, BABAM2, RNF115, PPCS, PTPN14, AAR2, ENOPH1, KRIT1, NUP98,
TAF9, C16orf95, POLR1E, POLR2H, SRSF7, RPL6, JTB, THNSL2, SLC38A10, EIF4EBP2, TIA1, EIF4E2, HUWE1, ZNF580, XPOT, NSA2, CNOT11, CPSF3, DDX24, CYCS, CNBP, NEDD8, AKIRIN2, ABCE1, ARFGEF2,
RBM5, POLDIP2, EXOC4, ANAPC7, HSPD1, MRPS10, TMEM170A, SLC9D1, RAB8B, NCKAP1, ATP2C1, ARPC4-TTLL3, GLRX3, SUPT4H1, PSAT1, WDR33, HNRNPU, CDKN1B, POLR2J, CNOT7, CKAP2L, EFCAB14, LRR1, TSC22D3, SEPTIN11,
COQ9, MAGEA4, HNRNPH2, TRA2A, PSMD14, RACGAP1, AZIN1, TAF7, PUM2, RPS23, FARSB, SEPTIN2, PRKD2, CPA4, ZBTB5, NR2C2, HOXA7, ACAD9, COL16A1, HACD3, PFKP, DCAF10, SMARCA4, STARD3NL, DERL2,
TRIO, DNAJB1, SHQ1, NFIB, PDCD5, LAMTOR5, AKT3, ACTR3, RPL7, PPP2CB, CANX, ERCC8, FNTA, CCT7, GMDS, FAM120B, RUFY1, CDK14, HAX1, HDDC2, VAPA, CSNK2A2, CNDP2, COMMD6, SLC7A11,
COPS5, ATG12, USP24, GPBP1, SLC39A9, PSMG2, POMT1, BCAS2, TBL1XR1, HNRNPF, PPP2R2A, MAGEA12, AMZ2, TPX2, NOLC1, UBOX5, KLHDC2, COA4, HJURP, NSMCE1, DARS2, DLGAP5, TBC1D7, TUBA1C, RHOBTB1,
COPB1, ILF3, PRELID3A, WDR59, MAEA, COPS4, DNAAF5, ANAPC16, HMMR, CCT3, MRPS34, ERCC3, DENND6A, SIX4, HNRNPLL, DCTN2, RTN4, RABGGTB, CCNB1IP1, OCIAD1, C1GALT1, MRPL35, MIOS, TLCD3A, DDX56,
OSTC, GAS6, TMEM106B, CCNB2, SNTB2, HNRNPD, PBK, ZCCHC8, LUC7L3, NUDCD2, TIPE1, TSPYL5, SELENOF, MAN2A1, BUB1, THAP12, MKKS, BTF3L4, GNL3L, TMEM138, CWC27, BTBD1, CHD1, ZNF529, TAF4,
MN1, C1orf198, SNX12, USP47, VPS33B, NAA20, NEK2, HMGB3, CKAP2, G3BP2, USP5, POC1A, DYNC1H1, EEF1A1, SPEG, ATG10, KIF20A, BNIP2, SUPT16H, GBE1, STMN1, GOLGA4, USP34, SS18L2, PSMA5,
KIF4A, ATP6V0E1, DNMT1, DCAF7, STYX, ASF1A, TCTN2, TMEM123, NDC1, MAPK1, EIF1, CFL2, MRPL50, ACO1, SRR, AP1G1, DDX54, C15orf61, MRPL33, RAI1, CDK6, FYTTD1, ERO1A, DEK, GPN1,
CDC20, SNRPC, MTFR2, DHX32, ANXA5, REST, XPNPEP3, RCAN2, TMEM203, CCNG1, SIN3A, TRIM66, PPA2, PCBP1, ORC5, MPHOSPH9, CREBBP, MTHFD1, CRELD1, RRP12, ARMC8, ZNF558, RPAIN, GART, RSL24D1,
ETFA, MRPL18, TWF1, ERGIC2

Link: https://pubchem.ncbi.nlm.nih.gov/compound/10972974
